Organism: Homo sapiens
Source: Enrichr library L1000 Kinase and GPCR Perturbations
Set type: genes differentially expressed after knockdown, knockout, mutation or overexpression of the named gene
Resource: https://clue.io/

Up-regulated or higher (300):
ABCD4 ACKR5 ACVR2B ADAM18 ADAMTS13 ADAMTS20 ADAMTSL4 ADCK2 AGXT AIRE AK2 AKIRIN2-AS1 AKT2 AMELX APAF1 ARHGEF10 ARID4B ARMC7 ARNT ATAD3A ATAD5 ATF7 ATF7IP AURKC AVPR1B
BAK1 BPNT1 BTF3 BTN2A3P C3orf36 CACNA1F CASP4 CCDC57 CCDC7 CCDC87 CCNO CD5L CDK3 CDKL1 CEACAM4 CEP135 CEP41 CFAP410 CFAP70 CFHR2 CHAF1B CLDN11 CLSTN3 CLUL1 CMKLR1
CNGB3 COPS7B CRHR2 CRYBA4 CSNK1D CT55 CTIF CUL5 CYLC1 CYP7B1 CYRIB DAB1 DCAF15 DCAF4 DGKE DHX29 DIAPH2-AS1 DIDO1 DLGAP1 DNAH2 DNAH3 DOC2B DOP1A EDA EFR3B
EHMT1 EPHA1 ERICH1 ETV1 EXTL1 EYA3 FAM182A FBXO40 FBXW10B FERRY3 FGF23 FLJ11292 FLJ20712 FLT3LG FOXH1 FSTL4 FUT7 FZR1 GABRG3 GALR1 GDF11 GEMIN7 GFRA4 GGA3 GLP1R
GON4L GP5 GPATCH4 GPR137 GPR161 GPR27 GPR45 GPR50 GRIK4 GRTP1 GSN-AS1 GUCA1B H2BC15 H4C13 HAUS5 HEXA-AS1 HIP1R HNF4G HOXA2 HPX HTR1A HTT HUWE1 HYDIN IFNA1
IFNA10 IFNA16 IFNA21 IGHG1 IKBKG IL15RA IMPG2 ING4 INTS15 IQCE ITFG2 ITIH3 KAT8 KCNJ5 KDM5A KLF8 KLHL25 KLHL7 KMT2D KRT84 LAMB4 LATS1 LINC00260 LINC00588 LINC03124
LMX1B LOC100287483 LOC100507424 LOC400084 LOC644450 LPCAT3 LRP6 LRRN2 LUZP2 MAML3 MAPK11 MASP1 MASP2 MATN1 MCPH1 MECR MLLT10 MMP16 MON2 MPL MTFR1 MTMR1 MTNR1A MTNR1B MUC8
MYO9B NCAPH2 NCOA2 NDUFAF7 NF1 NFRKB NOL10 NOS1 NOX3 NPAT NSL1 NSUN6 NUP214 NXPH4 OAZ1 ONECUT1 OPRK1 OR10H2 OR2S2 OR7C1 ORC5 PARP11 PART1 PAX1 PAX7
PCDHA2 PCDHGA1 PCDHGA3 PCDHGB6 PCDHGC3 PDC PDE6D PFKFB1 PHLDB1 PIK3CD PLAC4 POLR2J4 PON1 POU6F1 PPARA PPIAL4A PPIL2 PPP1R12A PRDM9 PRKY PROZ PTK2B RAD21L1 RAX RBMS2
REG1CP RFX3 RHPN1-AS1 RIMS2 RIPPLY3 ROBO4 RPAP2 RPL39 RPLP0 RPS23 RWDD3 SCAND2P SCNM1 SEMA3D SETDB1 SHC3 SIGLEC6 SLC5A5 SLC66A3 SLITRK2 SMAD5-AS1 SMG7-AS1 SP1 SP3P SPO11
SSBP1 SYDE1 TACR1 TACR2 TAF9B TAS2R14 TBC1D29P TBXA2R TCL6 TMEM212 TMF1 TMSB15B TNP2 TOX4 TP53AIP1 TPI1 TRADD TRAIP TRAPPC11 TSPAN2 TSPY1 TTC21B UCP1 UCP3 ULBP1
VIPR2 VN1R1 YIF1B YWHAH-AS1 ZBTB33 ZBTB39 ZC4H2 ZIC4 ZNF208 ZNF212 ZNF235 ZNF236 ZNF254 ZNF3 ZNF324B ZNF384 ZNF480 ZNF507 ZNF613 ZNF639 ZNF75D ZNF821 ZNF839 ZNF93 ZSCAN32

Down-regulated or lower (300):
ABCB9, ABCC9, ACO2, ADAM12, ADAM5, ADARB2, ADGRV1, ADRA1D, AGAP2, ALG12, ANKRD1, ARSB, ARSF, ATP11A, AUH, BMP10, BMP3, BTG4, CACNG2, CALCB, CAMK2B, CCDC82, CCDC85B, CCIN, CCSER2,
CD300C, CDH15, CDH20, CDX2, CEACAM21, CEBPE, CEP104, CERNA1, CHRND, CLCN4, CLCN5, CLCN7, CNGB1, CNTLN, CPS1-IT1, CRX, CRYGB, CSDC2, CTAGE11P, CYP19A1, DHRS12, DIAPH3, DLGAP2, DNAH17, DNAJC11,
DNAJC15, DNAJC28, DNM2, DRD1, DRICH1, DSCR4, EBNA1BP2, EEF1AKMT2, ELL, EMC1, EML3, ERP44, FAM120A, FBXO22, FCAR, FN3K, FNDC8, FOLR3, FOXC2, FRAS1, FRMPD1, GAD2, GCK, GCNT2, GCNT4,
GDF15, GH2, GJA8, GLB1L, GMPPA, GNAT3, GOLGA6A, GPR68, GPRC5D, GRIK5, GRM1, GRM7, GTPBP1, H1-1, H2AP, H4C4, HABP4, HCRT, HNF4A, HNRNPU, HR44, HRH4, HS3ST3B1, HSPA5, HTR1D,
HTR1E, IHH, IKZF3, IL17A, IL2, IL25, INVS, IPO5, IQSEC2, ITGB1, ITGB1BP1, JMJD6, KCNA1, KCNA10, KCNA2, KCNC4, KCNE1, KCNH4, KCNJ9, KCNV2, KIAA1661, KIR3DS1, KLHL18, KPLCE, KRT35,
KRT83, KRTAP1-3, KSR1, LHCGR, LIM2, LINC01565, LMTK2, LOC100130741, LOC51145, LOC79999, LPAR4, LUZP4, LZTS1, MAGEL2, MAPK1IP1L, MAPK4, MAPRE3, MARK2, MC3R, MEAK7, MICU1, MOGAT2, MPIG6B, MYO3A, NAALADL1,
NCKIPSD, NCR1, NECAB2, NFKBIB, NIN, NMBR, NPR2, NPY2R, NRDE2, NRIP2, NUDT7, OCM2, OPRD1, OR1E1, OR2J3, OR7A17, OTOF, OTUD4, OXCT2, PAX4, PDE3A, PDIA2, PGAM2, PI4K2A, PKNOX1,
PLCG1, PLCH1, PLSCR2, PNMA3, PPFIA3, PPP1R2C, PPP4R4, PPP5C, PREX2, PRG3, PRO2012, PRO2964, PRRG2, PTGER1, PTPN21, PTPRA, PTPRJ, PTPRS, PURG, PYGO1, RAD17, RAPSN, RBCK1, RBM12B-AS1, RECQL5,
RGS6, RGS7, RMND5A, RNF17, RPN1, RPS13, RPS28, RS1, RSPH6A, S100G, SAFB, SAFB2, SARDH, SCLY, SCN11A, SCN2B, SCN4A, SCN7A, SEC14L3, SEZ6L, SFSWAP, SHCBP1L, SLC13A2, SLC13A4, SLC14A2,
SLC22A13, SLC22A6, SLC25A22, SLC28A2, SLC34A1, SLC35D2, SLC35F5, SLC36A1, SLC38A7, SLC6A6, SLC7A8, SMAD9, SMU1, SNTG2, SORCS3, SPAM1, SPHK2, SPMAP2, SRPX2, ST3GAL2, ST6GALNAC4, ST8SIA3, STIM1, STX11, SYCE1L,
SYNGR4, TBR1, TCP10L, TECR, TEX14, THADA, THPO, TLL2, TLN2, TMC7, TMEM127, TMEM214, TNFRSF9, TNK2, TOM1, TOP3A, TPRA1, TREH, TRGV5, TRPC2, TRPM2, TRPM3, TSBP1, TSKS, TSSC4,
TSSK2, TTLL5, UBE3A, UBQLN3, UGGT1, UROS, USP2, USP27X, USP29, USP46, VDAC1, VPS16, VPS50, VPS53, WNT8B, XPNPEP1, XPO4, ZBTB7A, ZC3H14, ZCCHC14, ZNF197, ZNF214, ZNF221, ZNF335, ZNF749

Gene list: ABCF1 knockdown 96h MCF7
